# SB-202190

Organism: Homo sapiens
Source: DSigDB
Evidence: expression signature from Connectivity Map microarrays

Down in MCF7 cells (1):
- EIF5A (eukaryotic translation initiation factor 5A)

Down in PC3 cells (2):
APP, GDF15

Up in PC3 cells (14):
- GUSBP9 (GUSB pseudogene 9)
- CRK (CRK proto-oncogene, adaptor protein)
- ZNF91 (zinc finger protein 91)
- ZNF652 (zinc finger protein 652)
- LOC100653061
- ATM (ATM serine/threonine kinase)
- GINS4 (GINS complex subunit 4)
- GUSBP3 (GUSB pseudogene 3)
- ZNF430 (zinc finger protein 430)
- GNL3L (G protein nucleolar 3 like)
- HIRA (histone cell cycle regulator)
- TGOLN2 (trans-golgi network protein 2)
- LRRC37A3 (leucine rich repeat containing 37 member A3)
- TRIM16 (tripartite motif containing 16)
